Gene list: PRDM5
Organism: Homo sapiens
Source: Harmonizome dataset CM4AI KOLF21J CRISPRi Gene Perturbation Atlas
Set type: gene perturbation
Association: gene-gene perturbation associations by differential expression of gene A following perturbation of gene B
Measurement: gene expression by RNA-seq
PR domain containing 5. The protein encoded by this gene is a transcription factor of the PR-domain protein family. It contains a PR-domain and multiple zinc finger motifs. Transcription factors of the PR-domain family are known to be involved in cell differentiation and tumorigenesis. [provided by RefSeq, Jul 2008] (NCBI Entrez Gene Database, 11107)

Increased expression (273):
IL36R, IGF1, ASCL3, SCEL, CLDN14, ATP4B, C11orf96, DMRT2, SLX1B, BATF, IL17C, ABCA8, HNF1B, LRRC71, CHRM4, ZPLD1, WNT3A, CMTM5, EPO, PRTN3, LRRC32, CXorf58, RPL18A, S100A2, ADAT3,
STAB1, ERVV-2, DNAAF8, ACTL10, CCN3, NECTIN4, SELE, SULT1B1, KLHL33, ZNF662, CRB1, DGAT2L6, MAGEB3, OR2A1, ISM2, PVRIG, TBX20, CELA3B, MGAM2, CFHR5, ACR, PGBDF, TNFSF15, UMODL1, OCSTAMP,
S100A3, PNOC, WNT8B, HLA-DRB5, ATOH8, BMP5, CPLX4, OR13C3, C3orf22, TNFRSF4, RSPO1, PEAR1, SH2D6, GJA10, GJB5, SLC22A13, TYRP1, ASB12, TRPV5, CHRNB3, CSNK2A2IP, OTOF, MCHR2, ST6GALNAC1, LTB4R2,
ZNF528, ACER1, KRT81, SPATA31C2, PDC, TMPRSS4, PCDHGA9, OR6N1, PRR20G, ADAMTSL4-AS2, H4C14, RHEX, LY6L, CPHXL, GARIN3, CATSPERZ, WDR97, PLPP4, BDKRB1, SRPK3, CCR9, ZNF257, LOC122319696, GLP2R, TBX3,
MYH13, GZMM, MSX2, IDO2, SCN10A, S100G, CELA2A, MYEOV, TMEM196, DOK2, ARMCX5-GPRASP2, GATA6, OSTN, RNF183, ARMC12, OOSP1, SAA2, OR7C1, ABCA4, CRYBB3, MAPK11, C22orf42, DRD2, ERP27, PCDHGA7,
LMOD2, KCNK9, LMOD3, CHI3L2, CLEC1A, MAEL, RGCC, NUTM2D, PXT1, ZBED6, TBX1, ACSM5, KIF4B, HHATL, C11orf97, KCNS1, KLHL1, CSTA, CEBPE, KLF2, SUPT20HL2, APLNR, RSAD2, HAVCR1, SERINC4,
DMRTB1, TRIM55, SLFN12L, CGB2, AICDA, SDSL, EVPL, BOD1L2, SCIN, IRX1, ISLR2, PITX2, CD3D, KCNA2, GPR78, PPP1R27, CCDC83, DKK1, TTC24, C22orf31, EPHB3, ICAM4, KRTAP5-7, CLEC9A, QRFP,
CHIC1, NPM2, C19orf38, IQCE, RMND5B, TMEM8B, PDHB, ARMCX5, TUFM, EIF6, RAB34, PSKH2, ERFE, OPN1SW, MPST, INTS13, RPP21, DPH3, SCAND1, RAB19, RPL8, HNRNPA0, FZD4, DUS2, IL34,
IGFBP3, CFAP73, LUZP1, HMGCL, RMDN1, RTCB, NPB, USP33, ZNF250, EYS, CIMAP1D, TMPRSS5, ANXA1, PPP1R14C, ADH6, IQCJ, CPNE1, GJC2, SETD4, PDK3, SPRY2, NOL8, STEAP1B, COL9A3, MAPK12,
CCS, SLCO6A1, LRATD2, KGD4, HPS6, RBP7, PLPP7, GRPEL1, GPAA1, CACFD1, SRSF7, SYS1, RBSN, PARK7, IMPA2, FBXW2, EXO1, MATN4, RCN2, KRI1, GPC1, DEMA1, PAPOLG, SLC44A4, DYNC1I2,
CHCHD5, ALKBH1, MPDU1, SAT2, AKR1C3, CAPN2, SZT2, PLD1, CCDC102A, CD302, PDCD6, LMBR1L, FBXL15, NME9, GMEB2, SSR1, CCDC81, RPL7A, NPLOC4, SPATA20, M1AP, CD276, ZBED8L

Decreased expression (115):
- CCDC170 (coiled-coil domain containing 170)
- TTC21A (tetratricopeptide repeat domain 21A)
- LDLRAD2 (low density lipoprotein receptor class A domain containing 2)
- IGSF6 (immunoglobulin superfamily member 6)
- PXK (PX domain containing serine/threonine kinase like)
- HOGA1 (4-hydroxy-2-oxoglutarate aldolase 1)
- FAM90A1 (family with sequence similarity 90 member A1)
- CYS1 (cystin 1)
- ENTPD8 (ectonucleoside triphosphate diphosphohydrolase 8)
- P2RX2 (purinergic receptor P2X 2)
- P2RX1 (purinergic receptor P2X 1)
- LRRK2 (leucine rich repeat kinase 2)
- TNR (tenascin R)
- SLC30A4 (solute carrier family 30 member 4)
- MYOZ1 (myozenin 1)
- ATP8B4 (ATPase phospholipid transporting 8B4 (putative))
- HAS1 (hyaluronan synthase 1)
- RUFY4 (RUN and FYVE domain containing 4)
- GNG8 (G protein subunit gamma 8)
- ERMN (ermin)
- RPA4 (replication protein A4)
- MFAP5 (microfibril associated protein 5)
- FAM161B (FAM161 centrosomal protein B)
- MDGA1 (MAM domain containing glycosylphosphatidylinositol anchor 1)
- KLK6 (kallikrein related peptidase 6)
- KLK4 (kallikrein related peptidase 4)
- MSMP (microseminoprotein, prostate associated)
- DAW1 (dynein assembly factor with WD repeats 1)
- C11orf42 (chromosome 11 open reading frame 42)
- DYNLRB2 (dynein light chain roadblock-type 2)
- PENK (proenkephalin)
- AGAP2 (ArfGAP with GTPase domain, ankyrin repeat and PH domain 2)
- AKR7A3 (aldo-keto reductase family 7 member A3)
- OR52N2 (olfactory receptor family 52 subfamily N member 2)
- HRH4 (histamine receptor H4)
- ACSBG2 (acyl-CoA synthetase bubblegum family member 2)
- FBXL20 (F-box and leucine rich repeat protein 20)
- RASSF9 (Ras association domain family member 9)
- PIRT (phosphoinositide interacting regulator of transient receptor potential channels)
- ZBTB7B (zinc finger and BTB domain containing 7B)
- PHLDB1 (pleckstrin homology like domain family B member 1)
- PRDM5 (PR/SET domain 5)
- COL8A1 (collagen type VIII alpha 1 chain)
- MERTK (MER proto-oncogene, tyrosine kinase)
- CNRIP1 (cannabinoid receptor interacting protein 1)
- RABGAP1L (RAB GTPase activating protein 1 like)
- NCBP1 (nuclear cap binding protein subunit 1)
- JHY (junctional cadherin complex regulator)
- SUPT6H (SPT6 homolog, histone chaperone and transcription elongation factor)
- CNTROB (centrobin, centriole duplication and spindle assembly protein)
- DENND1A (DENN domain containing 1A)
- COL28A1 (collagen type XXVIII alpha 1 chain)
- PMS2 (PMS1 homolog 2, mismatch repair system component)
- PYROXD1 (pyridine nucleotide-disulphide oxidoreductase domain 1)
- PHLPP2 (PH domain and leucine rich repeat protein phosphatase 2)
- ARHGAP12 (Rho GTPase activating protein 12)
- C1orf116 (chromosome 1 open reading frame 116)
- PWWP3B (PWWP domain containing 3B)
- SAMD10 (sterile alpha motif domain containing 10)
- SWAP70 (switching B cell complex subunit SWAP70)
- EIF4B (eukaryotic translation initiation factor 4B)
- GBF1 (golgi brefeldin A resistant guanine nucleotide exchange factor 1)
- LRCH1 (leucine rich repeats and calponin homology domain containing 1)
- FRAS1 (Fraser extracellular matrix complex subunit 1)
- KAT6A (lysine acetyltransferase 6A)
- CLCN3 (Cl-/H+ antiporter 3)
- LRRTM2 (leucine rich repeat transmembrane neuronal 2)
- PCDHA5 (protocadherin alpha 5)
- MED28 (mediator complex subunit 28)
- HNRNPR (heterogeneous nuclear ribonucleoprotein R)
- NPY1R (neuropeptide Y receptor Y1)
- KBTBD3 (kelch repeat and BTB domain containing 3)
- LUZP2 (leucine zipper protein 2)
- BTBD8 (BTB domain containing 8)
- PDZD11 (PDZ domain containing 11)
- CRIM1 (cysteine rich transmembrane BMP regulator 1)
- TTC7A (tetratricopeptide repeat domain 7A)
- ZDHHC2 (zDHHC palmitoyltransferase 2)
- CAB39 (calcium binding protein 39)
- ZBTB8B (zinc finger and BTB domain containing 8B)
- RIT1 (Ras like without CAAX 1)
- SPIRE2 (spire type actin nucleation factor 2)
- LLGL1 (LLGL scribble cell polarity complex component 1)
- MACROH2A2 (macroH2A.2 histone)
- NAT1 (N-acetyltransferase 1)
- BRINP2 (BMP/retinoic acid inducible neural specific 2)
- MEIS2 (Meis homeobox 2)
- PEX13 (peroxisomal biogenesis factor 13)
- TOMM5 (translocase of outer mitochondrial membrane 5)
- KCNK17 (potassium two pore domain channel subfamily K member 17)
- SMG5 (SMG5 nonsense mediated mRNA decay factor)
- CLIC6 (CLIC family member 6)
- FBXO11 (F-box protein 11)
- NRAS (NRAS proto-oncogene, GTPase)
- PRDM11 (PR/SET domain 11)
- CUL1 (cullin 1)
- COA3 (cytochrome c oxidase assembly factor 3)
- ZNF569 (zinc finger protein 569)
- FGFR1 (fibroblast growth factor receptor 1)
- SEC13 (SEC13 homolog, nuclear pore and COPII component)
- TTC21B (tetratricopeptide repeat domain 21B)
- MTMR10 (myotubularin related protein 10)
- SPTLC3 (serine palmitoyltransferase long chain base subunit 3)
- BTN3A2 (butyrophilin subfamily 3 member A2)
- CAPN3 (calpain 3)
- COL23A1 (collagen type XXIII alpha 1 chain)
- DNAJC12 (DnaJ heat shock protein family (Hsp40) member C12)
- KRIT1 (KRIT1 ankyrin repeat containing)
- TMED6 (transmembrane p24 trafficking protein 6)
- RASA3 (RAS p21 protein activator 3)
- SLIT2 (slit guidance ligand 2)
- KDR (kinase insert domain receptor)
- PHPT1 (phosphohistidine phosphatase 1)
- TMC5 (transmembrane channel like 5)
- PNMA8A (PNMA family member 8A)
